# FES knockdown 96h PC3

Organism: Homo sapiens
Source: Enrichr library L1000 Kinase and GPCR Perturbations
Set type: genes differentially expressed after knockdown, knockout, mutation or overexpression of the named gene
Resource: https://clue.io/

Up-regulated or higher (300):
R3HCC1L GBX2 MAP3K11 PTPRU SLC6A11 DDX42 CAVIN3 ZNF480 SFRP5 ZNF550 STK25 CCDC30 PDHB ABCA2 RNLS CRTC1 LOC100130741 MYO6 FUBP3 POU2AF1 ATP2B3 SLC12A4 DLG4 RGS7 MYL10
ABCB11 DRP2 FLJ20712 TAX1BP3 PDE4DIP RORB LIMK1 RPL3 DHX32 TCP1 DGKQ BAZ2A DSN1 IL3 SEZ6L PRDM12 SLC7A8 COPE VNN1 LOC79999 FBXO24 TMEM238L H2AC14 MED23 GRIK2
GLP2R CD7 SIGLEC8 DOCK1 EVI2A ECE1 ALPI SPATA31C2 CCN1 STX18 RPS14P3 CSNK1E DGCR2 PTMA LAD1 TRMT9B VPS13C PLD2 TRIM23 PTPRA RANBP3 PCCA DPYSL4 TRIM3 CDK5
CCT8L2 CCNP TRAPPC10 UMOD EVPL BTNL3 PLCG2 EPHA3 EXTL3 BTBD7 RANGRF TTC21B NDUFAF5 BRDT SIRT7 CELF3 LAMP2 PAM P2RX3 CRNN BAG5 FABP1 GPR137 LAPTM4A TMPRSS2
HOXD9 CFI KAT6A APOBEC1 RPL29 PPEF1 OR2H2 GHSR SLC2A4 WASL GRIK5 EYA3 TSBP1 XYLB TEX28 ERICH1 GABARAPL3 IGH PRX BRF1 RREB1 BMPR2 PICK1 PGAP3 CRYGC
FOXD2 SPINK4 ZBTB22 SENP7 HOMER3 GM2A TBCD OPRD1 NOP53 LINC00115 TBX10 ZC2HC1C TUBB3 ABO OR3A2 PKP1 CARS1 VWA7 KRT34 NCR2 CLSTN1 DLX6 PHF20L1 CHRNA4 P2RY1
NR6A1 RBP3 SUGP1 ITGA3 MEX3D TTC38 RIMS2 ASMT TRBC2 IFT57 GFRA2 CTBP2 COL4A4 TBX6 THAP3 WNT8B IL23A KIR3DL3 PRKCG F11 STMN3 GTF2F1 DTX2 MBD2 RRP8
GPRC5C FOXP3 TMEM212 PDK2 CTIF OSR2 ASCL1 GPX5 NT5C2 C14orf93 PAOX CD164 PAPOLB MYOG PPARA CNTFR ADAM18 GDNF SMAD1 CD63 TARP ULK2 MYH15 CDKN2A MGAT5
PRKCA SUPT6H DNM2 P4HB NPEPL1 CORO7 CACNG5 NTSR1 PGLYRP4 WDR45B RPL18 TPH1 HPCAL4 SULT4A1 KSR1 CNR2 ZNF750 IGKV1-5 FAM3C APBA1 ACTL7B PRPF31 MINDY2 GUSBP3 CIB1
USP9X PLEKHF1 SOX15 HMGXB3 N4BP2L2-IT2 TSPAN32 BICDL1 FAM76A MAP3K10 TNKS SIAH1 H3-4 COL17A1 DGKB EHD4 GPR45 NEUROD4 KCNJ14 RRAGB ADAR USP22 PDGFA KMT2A NDST1 STX16
ADCYAP1R1 REXO2 VPS13B EXOC7 AMPD3 POU2F2 FOXA1 GDF11 KCNA4 ITGAL PATJ TEDAR DNAH2 RABEP2 ST3GAL4 SLC10A3 FOXO1 ZXDB DHX40 RFX1 PRAMEF12 MBOAT2 DDX24 KHSRP PTPRN2
P2RY10 SNED1 INF2 ATP10B NDRG1 CYP3A43 GUCY2C NLGN4X CADPS2 TYRO3 ASIC3 KCNQ4 SLC7A2 MYBPC3 FNDC11 NKAIN1 MGC12488 PKD2L2 CACNG3 MNX1 BORCS8 SLC15A1 CHMP2A KLF3-AS1 CBLB

Down-regulated or lower (300):
AAAS, ABCF2, ABHD3, ACVR1B, ADRB1, AFF4, ALDH1A2, ALPP, ANGEL2, ARHGAP11A, ARHGAP26, ARHGAP4, ASPM, ATAD2B, ATF7IP2, ATP2C1, ATP5MC3, ATXN1, AUNIP, BACH1, BCAT2, BCL7C, BCOR, BCS1L, BET1,
BLMH, BRWD1, BTBD18, BYSL, C10orf95, C1orf159, CACNA2D3, CAMSAP1, CAMTA1, CAPN6, CBX5, CCDC15, CCDC40, CCDC70, CCDC9, CCNB1, CD36, CDC37L1, CDCA3, CDCA8, CDKN2A-AS1, CDT1, CENPI, CHRD, CHRM2,
CHRM5, CIT, CKS1B, CLDN1, CLMN, CNGB3, COLQ, COPS5, COX10, CPSF4, CUZD1, DCAKD, DCLRE1B, DDX11, DHDDS, DHX30, DMC1, DNM1L, DOCK5, DPEP2, DTX2P1-UPK3BP1-PMS2P11, DTX4, EEF1E1, EIF2B4, EIF2B5,
ENOPH1, ERI2, ERMAP, ERP44, EXOC2, EXOSC2, EXOSC5, FANCA, FGB, FHL3, FKBPL, FOXRED2, GABRR1, GAN, GAPVD1, GART, GET1, GGT5, GINS3, GK3, GLB1L, GLS2, GP5, GPC5, GPR25,
GRIN2D, GRK2, GTF2A2, H2AC11, H2AJ, H4C13, HAL, HAO2, HBQ1, HDAC11, HEATR3, HGFAC, HIC1, HJURP, HLCS, HMG20B, HP1BP3, HPN, HRC, HSD17B3, HSD3B2, HSPA8, IKBKB, IKZF1, IL12A,
IPO7, IRGC, ITPR2, ITSN1, JAK2, KAT8, KATNB1, KCNK2, KCTD3, KIAA0087, KIF11, KIF22, KIFC1, KIR3DX1, KLHL18, KNTC1, KRT35, LGALS13, LHX6, LILRA1, LILRA6, LOC100287590, LOC100507284, LOC282997, LYPD1,
LZTS3, MAGEC2, MAPKAPK5, MARS1, MAST4, MCOLN3, MCTP2, MED18, MED8, MLH1, MMS19, MPIG6B, MRPS2, MTCL2, MTF2, MTMR3, MYNN, NAE1, NDUFB4, NELFE, NEUROG1, NFIX, NFX1, NKAPD1, NR0B1,
NUFIP1, NUSAP1, OLFML2B, OR10C1, OR7E19P, OSGIN2, P2RY6, PAFAH1B3, PAX8, PBK, PCNX1, PCNX4, PDE3B, PDX1, PIK3CG, PKP4, PLA2G3, PLA2G6, PLAC1, PMS1, POLE, POLR1C, POMT1, POU6F1, PPP2R1B,
PPP2R5A, PRDM10, PRDM13, PRDX6, PRKD3, PROC, PRSS1, PSMA2, QRICH1, RAD51, RAD51D, RAD54B, RAP1B, RASSF1, RASSF9, RBM12, RBM19, REG1A, REL, RFC2, RHO, ROR1, RPAIN, RPL9, RPS6KB2,
RRH, RRM1, RTF2, SAA3P, SAMD4A, SCG2, SEMA5A, SETD4, SFT2D2, SGCA, SINHCAF, SIRT5, SLC16A8, SLC22A4, SLC22A8, SLC25A16, SLC30A10, SLCO1C1, SMARCD1, SMCHD1, SNRNP70, SNX4, SNX5, SOX2, SPRED2,
SRR, SSTR1, ST20, ST3GAL6, ST6GAL1, ST8SIA4, STATH, STIL, SUMO3, SUV39H2, SUZ12, SVEP1, TAF4B, TAP2, TARDBP, TBC1D13, THAP7, TIA1, TIMELESS, TMT1A, TNFRSF21, TNFSF10, TNFSF8, TNN, TNNI2,
TOMM40, TPM3, TRAIP, TRAPPC14, TRIM38, TSR2, TSR3, TTC12, TTR, UCP3, UMPS, UNC5C, URB2, VIL1, VPS33B, VPS54, YBX2, YBX3, ZBTB3, ZBTB44, ZNF107, ZNF276, ZNF343, ZNF764, ZW10
